NR2F2 KD HUMAN GSE33182 CREEDSID GENE 822 UP
Homo sapiens, ChEA3 benchmark signatures

Content: genes that go up after a single transcription factor is knocked out, knocked down or overexpressed (GEO study)

Genes (269):
ZNG1A, VGLL3, FAM50A, SUMO2, RBMS1, MT1X, TM2D3, FABP5, CYSTM1, SERINC5, ACTN1, KLHL21, SPOCK1, FLNC, RASA1, TP53I3, GJB2, MT1F, IDH1, SDCBP2, SDCBP, CETN2, UBA1, ADM, NUAK1,
ITGB6, THBS1, RPS13, TCEAL9, DHRS3, UBE2D1, NHSL3, PIK3C2B, MGAT4B, COX6B1, DYNC1I2, PNMA1, DCAF6, TUBB2A, SEC24C, RPL6, MT2A, AMIGO2, SRP14, ATP6V0D1, MARCKSL1, KTN1, STK38L, COMMD3, MT1HL1,
PHYH, VCL, MT1G, RPL34, DSP, RAB13, LINC00847, CALB1, GABARAP, PODXL, SORL1, NCOA4, TOMM34, SNHG6, ARPC1B, RTN4, NOP53, UQCRC1, TMEM41B, RPS7, ARHGEF18, MAP1LC3B, TAF7, ARPC1A, MLLT11,
MAGED1, PMEPA1, ABHD3, MVP, TMEM258, MSN, ZNF185, NARS1, ITGAV, KRT7, FRMD6, DDAH2, JPT1, NBPF15, NRIP1, RND3, TMEM106B, SND1, PLAAT3, NDUFA8, RTL8C, SPIN1, MKNK2, NSMCE2, YWHAZ,
GRB10, FNBP1L, CLTB, RAP1B, MYD88, TNFRSF12A, PCMTD2, PFN2, NBPF11, ATP6V1E1, MOSPD1, PTPRK, SMIM14, TMC4, INPP4B, AARS1, NEAT1, RGS2, PINK1, YWHAB, SGPL1, SOX4, XIAP, LCP1, SRGN,
COL4A2, DYNLT3, SPIN4, VPS28, OXSR1, DNAJB2, KRT18, S100A14, CHMP5, BASP1, INTS8, PRDX1, FN1, PDCD10, TAX1BP3, NCK2, MTCH1, CAPS, SLC35E2B, VPS4B, PKIA, PLEK2, PSMD2, KRT81, TMEM167A,
SRI, RPL13AP6, RPS4X, LAMTOR5, IRF2BPL, TUBA4A, ACP6, LPXN, TMEM14B, MYL6, EI24, SLC35F2, HADHB, CEP170, SQSTM1, MAP4K3, SH3KBP1, FTH1, DYNLT2B, SLC38A2, TUBA1A, MT-CO1, NCF2, LAMTOR1, ARPC2,
UBTD2, ATOX1, ATP1B1, QARS, GPX4, AIDA, RAI14, TSPYL5, ZNF248, UFC1, JUP, SERPINE2, GSTM3, RPL11, IMPA1, CTSA, CAP1, BMF, PLAT, FTH1P5, IGFBP3, DKK1, EIF3H, TFPI2, PKIG,
GRN, CDKN1A, UBL5, UBE4A, COL6A3, CLDN14, KIF3B, RPS20, RND1, ALDH1A3, RDH10, CST6, KLHDC2, FST, HMGA1, PXN, H2AC6, SAT2, NPC2, DYSF, FTL, MAGED2, CDH2, NDUFB9, GTF2IP1,
CNN2, SGK1, PLS3, OCIAD2, RGPD8, COL4A1, RPL12, UCA1, FKBP1A, SELENOW, POTEKP, MT1H, ID1, CHMP4C, AMZ2, CHMP2B, IGBP1, SCG5, FLNA, SNX6, PNRC1, TMEM230, LACTB2, IER3, TMEM14C,
CAPNS1, NUPR1, PSAP, SLPI, AP3S1, ADAMTS15, CHMP2A, CCDC92, FAM220A, RPL23AP82, TUFT1, MYH9, NCEH1, ACTB, PLAU, MMADHC, PEA15, STARD7, TTC3
